# Class Odorant Enhancer Ea GSE133817 1

Organism: Mus musculus
Source: Enrichr library RNAseq Automatic GEO Signatures Mouse
Set type: genes differentially expressed between conditions of a GEO RNA-seq study

Up-regulated or higher (250):
Acad10 Acyp2 Adam15 Adgra2 Adgrb2 Agtrap Aif1l Ap3s1 Aph1a Aplp1 Apoc1 Aqp1 Atp10a B4gat1 Bace1 Borcs5 C130074G19Rik C1qtnf12 C1qtnf5 Ca2 Capg Ccdc92b Cdc42ep4 Cdc50b Cdca4
Cfap20dc Cgn Clip4 Cluh Cngb1 Cox14 Csk Ctdsp1 Cuta Cx3cl1 Cpn1 Dact1 Dact3 Dagla Dazap2 Dennd4b Dera Dgkz Diras1 Dmrt3 Dusp5 Dusp8 Ecrg4 Eef1akmt1 Eeig1
Efhd2 Emc10 Epas1 Ephb3 Ephb6 Ext2 Eya1 Fam107a Fam167a Fam89a Fgfbp3 Fgfrl1 Fmc1 Fnta Foxc2 Ftcd Fut2 Fxyd6 Fzd7 Gchfr Gdf10 Gjb6 Gm10163 Gm13301 Gm20431
Gm3252 Gm5859 Gm7420 Gmpr Gng7 Gsk3a Gtf3c6 H1f5 H2bc11 H2bc4 Hcn2 Hint2 Hmgb2 Hmgn2 Hmgn5 Ide Ildr1 Kcna5 Kcnc4 Kctd17 Kiss1r Klhl23 Kng2 Ldlr Lingo2
Lrrc28 Lsm12 Lypla2 Map1lc3a Map2k2 Mcee Mgat4b Mgat5b Mgll Mmrn1 Mob3b Mpg Mpst Mpzl2 Mrpl3 Mrpl43 Msantd3 Naglu Nectin2 Nenf Neurog1 Nfatc4 Nfix Nhsl3 Nipsnap3b
Notch3 Npm3 Npr1 Nudcd2 Nup62 OLFR301 Or10ak7 Or10al6 Or11g25 Or11m3 Or13c25 Or14c39 Or14c40 Or14c41 Or14c45 Or14n1 Or2bd2 Or2p2 Or2r3 Or2t1 Or2v2 Or2y15 Or4a27 Or4a47 Or4a67
Or4c10 Or4c108 Or4c15 Or4c99 Or4e1 Or4k15c Or4k45 Or4k5 Or4k51 Or51b6 Or52d3 Or52n2b Or5ak24 Or5b107 Or5b109 Or5b12 Or5b120 Or5b24 Or5w16 Or5w18 Or6b13 Or6n2 Or7g20 Or8b46 Or8k33
Or9g20 Or9g4 Or9g4b Otud1 Padi1 Pagr1a Pdzk1ip1 Pgpep1l Phf23 Phlda3 Phyhip Pias3 Pik3ip1 Plac9 Plbd2 Pmepa1 Pole4 Ppp1r36dn Ppp1r3b Prcp Prkra Prss23 Psma6 Psmg2 Pura
R3hdm4 Rab11fip5 Rasip1 Rcn2 Rgs5 Rpl10 Rtn1 Rtn3 S100a14 Sdc3 Sdhaf4 Selenoh Septin9 Serpinb1a Shisa2 Slc25a29 Slc2a10 Slc39a3 Slc9a1 Smo Sowaha Sox13 Srsf9 Sytl1 Tapbp
Them6 Thy1 Tle5 Tm6sf1 Tmc4 Tmed1 Tmem115 Tmem143 Tmem200c Tnfrsf1a Trim34a Tspan31 Tspan8 Ttc9b Ubl7 Unc93b1 Uqcr10 Urah Vat1 Wdtc1 Whamm Wwc1 Xxylt1 Zfp36l1 Zfp991

Down-regulated or lower (250):
Zc3h7a Dnah10 Klkb1 Ackr2 Or55b3 5430402E10Rik Itgal Robo2 Inpp4a Mterf1a Tubgcp5 Ppfia2 Gm13477 Niban3 Or52s1b Or52ab2 Dynlt1c Tmod2 Or52e5 Ift70a2 Zfp619 B430218F22Rik Mettl28 Gm14391 Akap9
Or51f1 Orc1 Cldn15 Hddc3 Mup4 Or51a8 Zcchc4 Or51a10 Zfp983 Or52ae7 Lingo3 GM10717 Or52z1 Jakmip3 Or52ae9 Or52e8 Ccdc17 Mrap2 Prr15 Hdx Tbx6 Or52k2 Or8b1c Mup6 Asxl3
Il6ra Zfp493 Or51b4 Or52s1 Sorl1 Kyat1 RP23-313J14.7 Tut7 Morn3 Ccdc28a Or52z12 Or51v14 Bora Obp1a Nle1 Or51s1 Slc38a11 Rem2 Dnajb5 Rad52 Or51k1 Obp1b Or52r1 Or52a33 Inpp1
Serpind1 Sult5a1 Ttc17 Or14a258 Ano5 Gm38261 Fhit Bod1l Ccdc39 Ferry3 Or52d13 Casp8ap2 GM10722 Or52w1 Man2a2 Or5m12 Or51b6b Gcsam Harbi1 Or52ad1 Ect2l Kcnh8 Zfp940 Zbtb44 Dnah7b
Gm3002 Tbc1d23 Mdn1 Or51a42 Slc10a1 Or52m1 Or56a5 Zfp383 Snrpa1 Myh6 Pak3 Syngr4 Rhd Or52n3 Rab30 Thpo Nmd3 Klk14 Pgbd1 Stag3 Cfap96 Gm3373 Cldn1 Or51a7 Or52j3
Or51f5 Or51aa2 St8sia2 Rif1 Scn2a Uox Nostrin Hpca Ccdc186 Rccd1 Kcnma1 Or6c76b Atg16l2 R3hcc1l Or55b4 Myo5a Utp25 Or51f2 Ccdc93 Or51a39 Wdr93 Or52b2 Or51e1 Nfatc2ip Or51d1
Or52a5 Or51r1 GM20721 Or52e19 Zfp292 Schip1 Arhgap15 Gm8108 Dnah9 Frmd3 Cep162 Or52u1 Akap13 Ankrd42 Sema7a Or52ab7 Hhatl Them5 Or52h1 Or52e19b BC030870 Dnah6 Zfp386 Mbd4 Or10d1b
Zfp407 Or52z14 Or51f1e Ryr3 Or52b3 Ints8 BC005561 Or56b1 Hsph1 Col20a1 Gm6741 Or51g2 Fnbp1l Cntnap5b Iho1 Sacs Gpx5 Peg3 Or51ah3 Or52e4 Or52l1 Zfp760 Aqr Pappa Or52r1b
Neurod4 Vps13d Xkrx Or51g1 Or52m2 Cep128 Bltp1 Or14a257 Gprin3 Zfp458 Cep112 Stum Adamts16 Or51ag1 Or52a5b Or51a25 Syne1 Or52e15 Ap4e1 Or52n2c Or52e7 Sh3gl3 Trim17 Or52b1 Zfp111
Hydin Ccdc78 Bkgd Klf1 Or10a3m Zfp712 Or52h2 Wdr95 Rnf214 Ripply1 Or56a4 Pgap1 Setd4 Dnah7c Or52z13 Rabepk Tgtp2 Or52s19 Zbtb33 BC005624 Simc1 Fkbp5 Rsph10b Gm9830 Guf1

Study: GSE133817
